Cytarabine_LS 180
Homo sapiens, Harmonizome dataset Tahoe Therapeutics Tahoe 100M Perturbation Atlas

Cytarabine perturbation in LS 180 cell line (Tahoe Therapeutics)

Set type: drug perturbation
Association: gene-drug perturbation associations by differential expression of gene following drug perturbation
Measurement: gene expression by RNA-seq

Increased expression (100):
HSP90AA1 PTMA RPS6 GBE1 NDRG1 EREG FAM13A MDM2 RPS12 HSPD1 TPT1 GPRC5A ZNF292 P4HB RPL37A TXNIP WAC RPS8 TNFRSF10B CCNY HSP90B1 RSRC2 UBA6 RPL9 NCKAP1
P4HA1 RPL23 DDIT4 RPL26 PDIA6 RBM39 MXI1 KMT2E GFPT1 HELZ TRA2A ANKRD11 AGAP1 ESYT2 GOLGA4 RPS17 ERRFI1 DIAPH3 ERO1A MXD1 KDM6A RAB1A DSPP TES KITLG
DNAJC3 PARD3 ARID4B PDIA3 NUP58 HSP90AB1 ZFC3H1 LUC7L3 TFG CTNNB1 RAB3GAP1 B2M VEGFA ZFAND3 SYNE2 RPS2 RPS19 TPD52 ANXA1 MUC6 FNBP1L TM9SF2 CTNNA1 NAP1L1 MKLN1
LPP EGFR FNDC3B PNN ADAM17 RPS6KA5 RPL34 CBX3 SET NAMPT PSMD14 HMGA1 RPL35A MIER1 DDB2 WSB1 HSPA5 CCNL1 GRB10 ACBD3 BNIP3L GARS1 RBPJ SERPINE2 YME1L1

Decreased expression (100):
- GAPDH (glyceraldehyde-3-phosphate dehydrogenase)
- SLC12A2 (solute carrier family 12 member 2)
- SLC7A11 (solute carrier family 7 member 11)
- CD55 (CD55 molecule (Cromer blood group))
- FTH1 (ferritin heavy chain 1)
- FAT1 (FAT atypical cadherin 1)
- NALF1 (NALCN channel auxiliary factor 1)
- MYO1E (myosin IE)
- CEMIP (cell migration inducing hyaluronidase 1)
- KRT8 (keratin 8)
- LOC112694756 (uncharaterized LOC112694756)
- H1-0 (H1.0 linker histone)
- CADPS (calcium dependent secretion activator)
- LDHA (lactate dehydrogenase A)
- LMO7 (LIM domain 7)
- TMSB10 (thymosin beta 10)
- AHNAK (AHNAK nucleoprotein)
- PIGR (polymeric immunoglobulin receptor)
- TNS4 (tensin 4)
- PRSS3 (serine protease 3)
- SCD (stearoyl-CoA desaturase)
- CD44 (CD44 molecule (IN blood group))
- ACTN4 (actinin alpha 4)
- EGR1 (early growth response 1)
- LOC102724023 (glutamine amidotransferase class 1 domain containing 3B)
- PKP2 (plakophilin 2)
- ATP1B1 (ATPase Na+/K+ transporting subunit beta 1)
- ROCK2 (Rho associated coiled-coil containing protein kinase 2)
- RNF43 (ring finger protein 43)
- HDLBP (high density lipoprotein binding protein)
- MICAL2 (microtubule associated monooxygenase, calponin and LIM domain containing 2)
- POF1B (POF1B actin binding protein)
- PTPRK (protein tyrosine phosphatase receptor type K)
- EPCAM (epithelial cell adhesion molecule)
- NOSTRIN (nitric oxide synthase trafficking)
- TRIM2 (tripartite motif containing 2)
- TGFBR2 (transforming growth factor beta receptor 2)
- SH3D19 (SH3 domain containing 19)
- ASPH (aspartate beta-hydroxylase)
- ABLIM1 (actin binding LIM protein 1)
- FOXO1 (forkhead box O1)
- SOX9 (SRY-box transcription factor 9)
- GAREM1 (GRB2 associated regulator of MAPK1 subtype 1)
- PPP3CA (protein phosphatase 3 catalytic subunit alpha)
- GPHN (gephyrin)
- TNFRSF21 (TNF receptor superfamily member 21)
- VCL (vinculin)
- ARHGAP5 (Rho GTPase activating protein 5)
- UBE2H (ubiquitin conjugating enzyme E2 H)
- AHCYL2 (adenosylhomocysteinase like 2)
- GMDS (GDP-mannose 4,6-dehydratase)
- SPON1 (spondin 1)
- TACC2 (transforming acidic coiled-coil containing protein 2)
- CACNB2 (calcium voltage-gated channel auxiliary subunit beta 2)
- CANX (calnexin)
- GREB1L (GREB1 like retinoic acid receptor coactivator)
- WWC1 (WW and C2 domain containing 1)
- TSC22D1 (TSC22 domain family member 1)
- ZFP36L1 (ZFP36 like 1 zinc finger CCCH-type)
- BAIAP2L1 (BAR/IMD domain containing adaptor protein 2 like 1)
- PHLDA1 (pleckstrin homology like domain family A member 1)
- CDK6 (cyclin dependent kinase 6)
- NCEH1 (neutral cholesterol ester hydrolase 1)
- SPTBN1 (spectrin beta, non-erythrocytic 1)
- NR4A1 (nuclear receptor subfamily 4 group A member 1)
- CDH17 (cadherin 17)
- LRRK1 (leucine rich repeat kinase 1)
- EXPH5 (exophilin 5)
- DGKD (diacylglycerol kinase delta)
- KLF3 (KLF transcription factor 3)
- CDC42BPA (CDC42 binding protein kinase alpha)
- EXT1 (exostosin glycosyltransferase 1)
- RAB10 (RAB10, member RAS oncogene family)
- DDX5 (DEAD-box helicase 5)
- PDLIM5 (PDZ and LIM domain 5)
- ATP5F1B (ATP synthase F1 subunit beta)
- CLDN7 (claudin 7)
- VDAC1 (voltage dependent anion channel 1)
- GAK (cyclin G associated kinase)
- POLR2A (RNA polymerase II subunit A)
- PRRC2B (proline rich coiled-coil 2B)
- COBL (cordon-bleu WH2 repeat protein)
- SNTB1 (syntrophin beta 1)
- RESF1 (retroelement silencing factor 1)
- ITPR2 (inositol 1,4,5-trisphosphate receptor type 2)
- PIP5K1B (phosphatidylinositol-4-phosphate 5-kinase type 1 beta)
- NF1 (neurofibromin 1)
- POTEF (POTE ankyrin domain family member F)
- ABHD17C (abhydrolase domain containing 17C, depalmitoylase)
- ITGA6 (integrin subunit alpha 6)
- PCDHB16 (protocadherin beta 16)
- RRBP1 (ribosome binding protein 1)
- ABHD2 (abhydrolase domain containing 2, acylglycerol lipase)
- ERGIC1 (endoplasmic reticulum-golgi intermediate compartment 1)
- HEPH (hephaestin)
- BSG (basigin (Ok blood group))
- ITPRID2 (ITPR interacting domain containing 2)
- TC2N (tandem C2 domains, nuclear)
- UBE3C (ubiquitin protein ligase E3C)
- SMAD2 (SMAD family member 2)
